ZNF142 SIRNA MCF7 HUMAN GSE79586 RNASEQ UP
Homo sapiens, ChEA3 benchmark signatures

Content: genes that go up after a single transcription factor is knocked out, knocked down or overexpressed (GEO study)

Genes (357):
ABCG2, ACSL3, ACTB, ACTG1, ADAR, ADIPOR2, ADRM1, AGR2, ANXA2, APH1A, APPBP2, ARF4, ARHGDIA, ARPC3, ATP2A3, ATP5F1E, ATP6AP1, ATP6V0B, ATP6V0E1, ATXN7L3B, B2M, BASP1, BCAP31, BCAS2, BST2,
BZW1, BZW2, CALM1, CALM2, CALR, CANX, CAP1, CAPNS1, CBX3, CCND1, CCT2, CCT5, CCT6A, CD164, CD24, CD276, CD47, CD59, CD63, CD81, CD9, CDC25B, CDC42SE1, CDKN1A, CERS2,
CFL1, CHMP5, CHPF, CLDN3, CLDN4, CLDN7, CLU, COX6C, COX8A, CSRP1, CTSD, CTTN, CYB561, CYBA, CYP1B1, DCPH1, DDOST, DDX3X, DDX5, DDX60, DDX60L, DERL1, DHCR24, DICER1, DNAJA1,
DNAJB1, DNAJB9, DSTN, DTX3L, EDF1, EEF1A2, EEF1B2, EEF1D, EHD1, EIF1, EIF3B, EIF4A1, EIF5, EIF5A, ENTPD6, EPCAM, ERGIC3, ETFA, FAM234B, FAU, FKBP1A, FTH1, FTL, FUS, FXYD3,
FZR1, G6PD, GDI2, GMFB, GNAS, GPD2, GPRC5A, GRINA, H1-2, H2AJ, H2BC12, H3-3A, H3-3B, H4C15, HELZ2, HERC6, HINT1, HLA-A, HLA-C, HLA-E, HM13, HMGCR, HNRNPAB, HNRNPH1, HNRNPK,
HSBP1, HSP90AB1, HSP90B1, HSPA1B, HSPA5, HSPA8, HSPA9, HSPB1, HSPB8, IDI1, IER3, IFI27, IFI6, IFIH1, IFIT1, IFIT3, IFIT5, IFITM1, IFITM3, INSIG1, IRF9, ISG15, ITGA3, ITGAV, ITGB1,
ITGB5, ITM2B, JPT1, JUP, KCNK2, KPNA2, KRT18, KRT19, KRT8, KRT80, KTN1, L1CAM, LAP3, LAPTM4A, LDOC1, LGALS3BP, LLGL2, LMAN2, LPCAT1, LRP10, LRRC59, LSR, LY6E, MAL2, MAPRE1,
MBOAT7, MCFD2, MGST1, MORF4L2, MYL12A, MYL12B, NDUFB4, NECTIN2, NELFCD, NEU1, NHERF1, NHP2, NME1-NME2, NOMO3, NPM1, NQO1, NRAS, NRBP1, NRP1, OAS1, OAS3, OAZ1, OGFR, P4HB, PARD6B,
PARP10, PARP12, PARP14, PARP9, PCBP1, PDCD6, PDIA3, PDIA6, PFN1, PHB1, PIEZO1, PLEKHB2, PLK2, PLOD3, PLSCR1, PML, PNPT1, PPDPF, PPIA, PPIB, PPIF, PPM1D, PPP1R15B, PPP2CA, PRDX1,
PRSS8, PSMA3, PSMA6, PSMB1, PSMC2, PSMD12, PSMD6, PSME1, PSME2, PTGES3, PTP4A1, PTTG1IP, RAB11A, RAD23B, RAP1B, RAP2C, RBCK1, RHOB, RIGI, RMRP, RNASE12, RNF114, RPL15, RPL18A, RPL27A,
RPL28, RPL30, RPL35, RPL36, RPLP1, RPLP2, RPN1, RPS18, RPS19, RPS24, RPS25, RPS26, RPS27A, RPS29, RPS5, RPS6, RPS7, RSL24D1, RTN4, S100A10, S100A11, S100A9, SAMD9, SAMHD1, SCARB2,
SCCPDH, SEC61A1, SEMA3C, SERF2, SERP1, SERPINA3, SERPINA5, SERPINH1, SET, SFXN1, SHISA5, SKP1, SLC1A5, SLC25A21, SLC3A2, SLC7A5, SMARCD2, SNX5, SOD1, SP100, SP110, SPINT2, SPTSSA, SQSTM1, SRSF2,
SSR4, STARD10, STAT1, STAT2, STMN1, SYNGR2, SYPL1, SYT12, TACSTD2, TAGLN2, TAPBP, TCP1, TENT5A, TFF1, TM9SF1, TMBIM6, TMED2, TMED3, TMED9, TMEM132A, TMEM150C, TMEM205, TMEM59, TMSB10, TMSB4X,
TOMM6, TOP1, TPD52, TPD52L1, TPD52L2, TPM3, TPM4, TPT1, TRAM1, TRIM14, TRIM25, TUBB2A, TUBB4B, TXNRD1, UBA52, UBB, UBC, UBE2D3, UBE2L6, UBE2V1, UBQLN1, UQCRQ, USP18, VDAC1, VMP1,
WWP1, XBP1P1, YWHAB, YWHAG, YWHAQ, YWHAZ, ZNFX1
